Organism: Mus musculus
Source: Enrichr library RummaGEO DrugPerturbations 2025
Set type: genes differentially expressed after treatment with a drug or compound
Resource: https://rummageo.com/

Up-regulated or higher (26):
Acot11 Aqp9 Cdk18 Chd3 Col15a1 Cyp2e1 Dio1 Dock3 Dusp6 Fam234b Mgll Nxpe2 Ppp1r3c Rarres1 Rps6ka1 Serinc2 Serpina12 Slc22a7 Slc39a4 Slc46a3 Thrsp Tkfc Tlcd2 Vnn1 Zc3h12a
Zfp541

Down-regulated or lower (34):
Gucy2c, Frmd5, Serpinh1, Acmsd, Proser3, Tuba8, Ybx3, Hcar2, Noct, Spaca6, Spata24, Bin3, Cit, Tox2, Srrm4, Gja5, Gnat1, Ttc22, Adamts4, Cd46, Cygb, Rbp1, Mmd2, Tuba1a, Sidt1,
Rab26, Arvcf, Csad, Baiap2l2, Acvr1c, Pde6b, Emp2, Asns, Pkd2l2

Gene list: GSE186654 0 V 3 TCPOBOP MOUSE
Study: GSE186654
